CRCGN017_MCF10A.WT.HP_24H:J07
Homo sapiens, Harmonizome dataset Carcinogenome Chemical Perturbation Carcinogenicity Signatures

oxytetracycline.hcl 99.8 um perturbation at 24 h in MCF10A.WT.HP (Carcinogenome)

Set type: small molecule perturbation
Association: gene-small molecule perturbation associations by differential expression of gene following small molecule perturbation
Measurement: gene expression by L1000 assay

Increased expression (264):
MTHFD2, GFPT1, PYCR1, AARS1, AGR2, GLRX, SLC1A4, TXNRD1, PSAT1, PCK2, ARHGEF2, CARS1, LOXL1, SLC1A5, FYN, GARS1, EIF4EBP1, PHGDH, XPOT, SLC7A11, WIF1, SHMT2, GRB10, STUB1, CNPY3,
CTSL, TRIB3, SLC3A2, ATF4, POLD4, LOC128125814, MOK, YARS1, CASK, CEBPG, TBX2, RRS1, VSIG2, IGF2BP2, STX1A, EPRS1, TARS1, EDEM1, FHL2, NUCB2, STC2, NARS1, COPB1, MARS1, HAX1,
P4HA2, KCTD5, TWF2, DRAP1, CHAC1, LRP10, CHMP4B, SLC35B1, ASNS, CHIC2, LARP6, SARS1, SIRT3, ATF6, ACAA1, DDX10, CLIC4, TES, HMOX1, HERPUD1, ERP29, ECH1, PTPN6, TBL1X, CORO1A,
TGFBR2, METTL25B, GOLT1A, INHBE, TNFRSF12A, IBTK, UNC5B, LYPLA1-TCEA1, P3H1, NPY5R, HMGCL, TM9SF3, NPDC1, GSTZ1, SQSTM1, ZCCHC8, CZIB, NAT9, CCDC92, GMPPA, HLCS, GOLGA3, TAOK3, DLGAP3, IFT88,
MSRA, CANT1, GAA, ZMYM2, TRIM8, WIPI1, NLRP4, SLC43A1, UNC13D, CCS, TESC, MAFG, DOK1, SLC6A9, NUPR1, BCAS3, SCCPDH, SPATA20, PLEC, ATXN2, DECR1, RIOX2, CAMTA2, SLC67A1, COG5,
RAB3GAP1, IFRD1, MAGED2, TALDO1, SMIM10L1, DNAJC10, ZPR1, DNAJC12, SMARCAL1, TSG101, NADSYN1, TMEM94, STIMATE, TFF2, STYXL1, FNDC4, HSPA5, CALU, STN1, SPX, BUD31, ZNF281, VPS9D1, RBKS, FICD,
ABTB2, TBCB, ITCH, CCNA1, F7, SCRG1, LIN7A, RMDN1, TM9SF2, ITGA2, IL21R, MAN2A1, DENR, NGLY1, GCC1, PRAF2, GORASP2, FOXO4, CETP, ZDHHC14, ANKZF1, LOC124907782, PLOD3, TMEM59, IGF2R,
NDST2, RAB11FIP2, TSTD1, ATIC, CNDP2, BGN, PIEZO2, VEGFC, ATRAID, WARS1, SNX6, ZBTB35, KCTD11, G0S2, PPCS, IFT20, SYNE3, LOC102724560, VPS11, GID4, ZFPM1, SCMH1, MID1IP1, CRAT, NPIPB5,
YIF1A, GFUS, OSGIN1, HDLBP, RHOG, LTBR, MEA1, UGGT1, HOXB13, PCCB, LETMD1, EEIG1, ITGA10, PHF21A, GMFG, ZNF419, CEMIP, EIF2D, MTIF2, SEMA3B, PKIG, TGFBI, IER3, STXBP2, CUL7,
RNF187, GTPBP2, UBQLN2, RPN1, MRPL57, HECTD4, TTC4, DDX42, UFM1, MUS81, XYLT1, ELL2, ELAVL3, INTS3, GDF5, OGT, WWC3, PYGB, EXD2, MAP4K4, SRP19, OLAH, RLIM, TNFRSF10B, AGTPBP1,
ANTKMT, PABPC3, OARD1, DYNLT3, ESYT1, SPATA2L, ACTMAP, ARFGAP3, RBCK1, PMAIP1, NRBF2, KCNG1, HSPA13, LOC124900388

Decreased expression (329):
PSRC1, CDC20, CDK1, STMN1, KRT14, POLE2, UBE2C, TUBB6, CDC45, PRPF4, HMG20B, MT2A, MSMO1, ASF1B, OAT, ITFG1, INSIG1, SGK1, S100A8, SMNDC1, POLE3, CCNB2, YME1L1, RGS2, AURKB,
DCK, PLK1, PCNA, GINS2, HMGCS1, VAT1, HMGCR, KIF20A, UQCR10, TMEM109, CCNA2, BIRC5, FEN1, KIF18B, COX16, HSPB1, MCM10, CHAF1A, ARID4B, GMNN, CCNB1, TOP2A, PRR15L, CRYZ, ERCC6L,
UBR7, PMM2, KIF11, ZDHHC6, MYBL2, ALDOC, NUP93, GINS3, SESN1, RFC3, S100A4, CDC6, ANXA2, NUSAP1, SPC25, TRIP13, IDI1, SUV39H1, MAD2L1, POLD1, GINS1, PBK, NCAPH, MT1X, CDK2,
PRC1, TROAP, CD320, CPNE3, BUB1B, NMU, TK1, FIRRM, B4GALT5, EXO1, NSDHL, HOXA5, PSMB10, OIP5, PSMA2, CCNF, EMP2, FDFT1, KIF4A, RBL1, PLEKHJ1, DEPDC1, FMR1, CYCS, NCAPD2,
PRKAR2B, RMI1, HSPA14, BZW2, SHPK, SERHL2, SNRPA1, DCAF15, NEK2, PIMREG, PDSS1, CDCA8, BICD2, SNRPA, ELOVL6, ACYP1, CAV2, ZWINT, VBP1, SNCA, DLGAP5, CAV1, CENPC, MCM5, FOXM1,
NEIL3, KIF18A, ARHGAP11A, MTPAP, CENPM, CTSO, ADRB2, KIF14, PGAM4, AURKA, CENPI, NUP85, SMC4, ASPM, HACD3, PSMC1, PDGFRL, MSN, ANGPTL7, TCEAL9, MAB21L1, CEP55, DNA2, NCAPG2, FGFBP1,
MCM7, MCMBP, BRD7, MSH2, WDR76, SPAG5, SLC25A1, DNMT1, KRT13, DSCC1, ZNF813, FANCI, HAUS3, DUOX1, KIF15, MREG, RTL8C, DTYMK, ACLY, SNX7, SPDL1, RAD51, TDRD7, CDT1, TTI2,
ITGB3BP, KCTD9, POLR2E, CDKN2AIP, RPA3, DENND2D, FAM13A, CBR3, POLK, YKT6, PRRG4, JAG2, SH3D19, HMGB3, FCER1A, SLC25A10, DTL, LPL, MAB21L2, ERI2, RAD51AP1, CRABP2, SRSF3, FAT2, BAG3,
DNAJA1, SERPINB13, DSN1, PSMC3IP, LYPD3, E2F8, YJU2, RTF1, LGALS9C, RABL6, NASP, KIF22, POLD3, SHCBP1, GNAL, XRCC6, MRPL44, PARP2, ARHGAP8, HROB, TMEM51, ZMYM1, BTBD2, HMGN2, TYRP1,
DHX15, NDC80, SRSF2, MKI67, TMEM255A, MFAP1, JPT2, AGL, RAD51C, NOTCH1, TTC33, NSMCE4A, GPR143, MIS18A, NT5DC2, EXOSC9, GCG, UCHL5, CDC25A, BRCA1, KLHDC8A, GPD1L, SNRNP40, TLR3, TCERG1,
WDHD1, SYNE2, CENPX, ABHD17A, PARPBP, AKAP12, FKTN, RAB33B, CTNNAL1, ZNF557, GEMIN4, SRRM1, VRK1, POLA1, MORC3, NCAPG, ACP5, MCM3, DHRS11, CENPN, MEGF9, SPRR1B, BORA, PTTG1, PLK4,
ITGAE, RRAGB, TUBB4B, DHX29, CCNC, TTF1, TMPO, CENPQ, MT1E, BTG3, PARP1, TRIP10, TBC1D9, SETMAR, GPRC5A, ABHD10, SLC7A2, CLCA2, LBR, KANK1, STAP2, TACC3, CDCA3, DCLRE1B, SCGB1D1,
DEF8, SPRR1A, RNF139, FANCG, ORC6, CYP51A1, SLC37A4, LINS1, VDAC3, CCDC25, ATRIP, NEMP1, HSPA2, MCM4, UBAC1, CLN3, IGFBP6, FAM131A, BMP2, NR3C2, CASP8AP2, TSPAN14, ABCA8, GSTM5, FAM124B,
ISYNA1, DHFR, SLC1A3, TRAIP
